Rimonabant_HS-578T
Homo sapiens, Harmonizome dataset Tahoe Therapeutics Tahoe 100M Perturbation Atlas

Rimonabant perturbation in HS-578T cell line (Tahoe Therapeutics)

Set type: drug perturbation
Association: gene-drug perturbation associations by differential expression of gene following drug perturbation
Measurement: gene expression by RNA-seq

Increased expression (100):
COL6A3, FN1, HSPA5, PLEC, IGFBP3, CDH13, FLNA, COL7A1, COL1A1, EXT1, TMSB10, COL6A2, COL5A1, MAP4K4, MT1X, VCL, PDLIM5, SH3BGRL3, DCBLD2, JAG1, NAV2, MACF1, INTS6, ITPR1, HIPK2,
CNTN5, MBNL1, EPHB1, HDAC9, CAP1, HSP90AA1, SLC39A14, RIGI, ITGA5, MAGI2, GANAB, HYOU1, AHNAK, ITGAV, DDX5, ATP2B1, RSU1, ATP2B4, COL4A1, CALD1, ACTN1, ACTG1, MARCKS, COL4A2, JAK2,
GNB1, EGR1, SH3KBP1, TUBB, ERO1A, ARHGAP22, SUMF1, NEK10, ADAM12, NHS, IMMP2L, PALLD, RAD23B, PABPC1, ITPR3, STXBP5, NFKB1, GATAD2A, NABP1, AP2M1, MYH9, PRSS23, ARHGDIA, NALF1, ANKRD28,
DGKI, SRCAP, IFNGR2, MYL9, STARD13, UQCRB, COL5A3, CAPZA2, NUCKS1, ZC3HAV1, ZFAND3, ATXN1, CAPZB, SETBP1, LPP, KLF6, RPN2, CAV1, FTH1, CTIF, RAD51B, UBASH3B, DST, SMIM44, PHLDB1

Decreased expression (100):
- TIMP3 (TIMP metallopeptidase inhibitor 3)
- HSP90B1 (heat shock protein 90 beta family member 1)
- GAPDH (glyceraldehyde-3-phosphate dehydrogenase)
- PLOD2 (procollagen-lysine,2-oxoglutarate 5-dioxygenase 2)
- COL1A2 (collagen type I alpha 2 chain)
- PDE10A (phosphodiesterase 10A)
- GOLGA4 (golgin A4)
- TRIO (trio Rho guanine nucleotide exchange factor)
- VIM (vimentin)
- CD44 (CD44 molecule (IN blood group))
- PSD3 (pleckstrin and Sec7 domain containing 3)
- ERRFI1 (ERBB receptor feedback inhibitor 1)
- CXCL8 (C-X-C motif chemokine ligand 8)
- ELL2 (elongation factor for RNA polymerase II 2)
- LIMS1 (LIM zinc finger domain containing 1)
- STC1 (stanniocalcin 1)
- GBE1 (1,4-alpha-glucan branching enzyme 1)
- SPARC (secreted protein acidic and cysteine rich)
- VEGFA (vascular endothelial growth factor A)
- TPM4 (tropomyosin 4)
- CANX (calnexin)
- TM4SF1 (transmembrane 4 L six family member 1)
- F3 (coagulation factor III, tissue factor)
- HSP90AB1 (heat shock protein 90 alpha family class B member 1)
- KCNMA1 (potassium calcium-activated channel subfamily M alpha 1)
- RPS2 (ribosomal protein S2)
- GOLGB1 (golgin B1)
- JARID2 (jumonji and AT-rich interaction domain containing 2)
- TGFBI (transforming growth factor beta induced)
- ZBTB20 (zinc finger and BTB domain containing 20)
- TMF1 (TATA element modulatory factor 1)
- ENO1 (enolase 1)
- NPM1 (nucleophosmin 1)
- MT2A (metallothionein 2A)
- SPAG9 (sperm associated antigen 9)
- TFPI (tissue factor pathway inhibitor)
- SLC5A3 (solute carrier family 5 member 3)
- RPS6 (ribosomal protein S6)
- LMAN1 (lectin, mannose binding 1)
- LDHA (lactate dehydrogenase A)
- MTDH (metadherin)
- FBXO32 (F-box protein 32)
- RAB2A (RAB2A, member RAS oncogene family)
- RPS8 (ribosomal protein S8)
- RB1CC1 (RB1 inducible coiled-coil 1)
- ZNF292 (zinc finger protein 292)
- ITGA2 (integrin subunit alpha 2)
- LOXL2 (lysyl oxidase like 2)
- RTN4 (reticulon 4)
- UBC (ubiquitin C)
- LOX (lysyl oxidase)
- SBF2 (SET binding factor 2)
- TTC3 (tetratricopeptide repeat domain 3)
- EIF1 (eukaryotic translation initiation factor 1)
- KDM2A (lysine demethylase 2A)
- AKAP9 (A-kinase anchoring protein 9)
- CADM1 (cell adhesion molecule 1)
- P4HB (prolyl 4-hydroxylase subunit beta)
- SEC24A (SEC24 homolog A, COPII component)
- ESYT2 (extended synaptotagmin 2)
- XPO1 (exportin 1)
- SERPINE2 (serpin family E member 2)
- ANKIB1 (ankyrin repeat and IBR domain containing 1)
- ARRDC3 (arrestin domain containing 3)
- RPL7 (ribosomal protein L7)
- KLF7 (KLF transcription factor 7)
- ANKRD12 (ankyrin repeat domain 12)
- PDIA3 (protein disulfide isomerase family A member 3)
- TMEM165 (transmembrane protein 165)
- DPYSL2 (dihydropyrimidinase like 2)
- FGFR1 (fibroblast growth factor receptor 1)
- LRRFIP1 (LRR binding FLII interacting protein 1)
- ADM (adrenomedullin)
- IL6 (interleukin 6)
- P4HA1 (prolyl 4-hydroxylase subunit alpha 1)
- SRP54 (signal recognition particle 54)
- ITGB1 (integrin subunit beta 1)
- RPL37A (ribosomal protein L37a)
- TRAM1 (translocation associated membrane protein 1)
- RBM39 (RNA binding motif protein 39)
- SETD5 (SET domain containing 5)
- MTSS1 (MTSS I-BAR domain containing 1)
- NR3C1 (nuclear receptor subfamily 3 group C member 1)
- COPB1 (coat protein complex I subunit beta 1)
- MYO9B (myosin IXB)
- IGFBP7 (insulin like growth factor binding protein 7)
- CTSB (cathepsin B)
- ARID4B (AT-rich interaction domain 4B)
- SMAD3 (SMAD family member 3)
- UBR5 (ubiquitin protein ligase E3 component n-recognin 5)
- FAM107B (family with sequence similarity 107 member B)
- BBX (BBX high mobility group box domain containing)
- CLTC (clathrin heavy chain)
- REV3L (REV3 like, DNA directed polymerase zeta catalytic subunit)
- KTN1 (kinectin 1)
- FAM13B (family with sequence similarity 13 member B)
- CALR (calreticulin)
- VCAN (versican)
- KIF1B (kinesin family member 1B)
- SQLE (squalene epoxidase)
